Organism: Homo sapiens
Source: Harmonizome dataset Tahoe Therapeutics Tahoe 100M Perturbation Atlas
Set type: drug perturbation
Association: gene-drug perturbation associations by differential expression of gene following drug perturbation
Measurement: gene expression by RNA-seq

Increased expression (100):
SERPINE1 SPARC PABPC1 MT2A STC1 HSP90B1 HSP90AB1 MT1X VCAN LOX ATP13A3 ERRFI1 P4HB CANX B2M CALR COL1A2 BNIP3L PDIA3 HIPK2 TMF1 PDIA6 ADAM17 YWHAZ TTC3
TPM4 ARRDC3 AKAP9 COL6A3 CD109 ESYT2 ENO1 LIMS1 SETD5 ADM TBC1D23 RBM39 GOLGA4 POSTN SKIC3 IGFBP7 DLG1 FXR1 GNAI3 HNRNPR COL3A1 PDIA4 VMP1 CDH2 CHD1
SEC63 TM4SF1 FBN1 ARFGEF2 ARF4 NIPBL SFTPA2 MMAB NPM1 DCAF13 ATP2B1 MLEC WASHC4 SEC22A APLP2 TPM2 INSIG2 MSN SUCO ZCCHC7 RAB6A NKTR RNMT UBR5 RB1CC1
ARFGEF1 CSPP1 FAM107B NBAS COG6 GOLPH3 SF3B2 MAP4 CCNL1 VIRMA KCNMA1 WASF2 HERPUD1 SEC24A TPM3 ITGB1 NAP1L4 FNIP1 AHNAK TMEM165 HYOU1 JAK1 TFPI IGFBP3 ARFGAP3

Decreased expression (100):
FN1, COL1A1, NDRG1, HSPA5, TMSB10, TIMP3, EXT1, CDH13, TGFBI, GAPDH, RPL35A, CD44, DCBLD2, PARP14, STAT1, PLEC, TRPS1, ITGA5, OSMR, EEF2, RIGI, ASPH, GLIS3, ZBTB20, SEMA5A,
RRBP1, NALF1, COL5A1, PDE10A, ZFPM2, PDE4D, NAV1, LOC112694756, RACK1, FLNA, RUNX1, PAPPA, COL6A2, RPL26, HLA-B, HYCC1, FTH1, MAP1B, ST3GAL1, TPT1, LGALS1, RPL30, SPOCK1, CNTN5, RPL12,
RPL28, RTN4, RPLP0, ACTG1, IMMP2L, RPS6, CALD1, KLF7, RPLP1, ADAM12, ISG15, SAMD9, VIM, PSD3, NAV3, EEF1D, RPS8, ARHGAP29, TNFRSF10B, PRELID2, NAMPT, SLC6A6, SVIL, ATXN1, RPL35,
KIAA1217, RPL23, HP1BP3, RPL8, ZC3HAV1, ALCAM, LTBP1, SP100, RPL9, CAVIN1, ITGA3, PHLDB2, RBMS3, BBS9, ZNFX1, DDX17, IL6, RPL36, IFIT2, ARF1, VCL, TENM3, RPL13A, RPL11, SMYD3

Gene list: Phenylephrine (hydrochloride)_HS-578T
Phenylephrine (hydrochloride) perturbation in HS-578T cell line (Tahoe Therapeutics)
